Organism: Homo sapiens
Source: Harmonizome dataset Tahoe Therapeutics Tahoe 100M Perturbation Atlas
Set type: drug perturbation
Association: gene-drug perturbation associations by differential expression of gene following drug perturbation
Measurement: gene expression by RNA-seq

Increased expression (100):
FNDC3B, EEF1G, NAMPT, FTH1, CXCL8, GBE1, TRIO, PKM, P4HB, FAT1, HSP90B1, BNIP3, HELZ, PGK1, SOD2, SMAD3, AHR, NUP58, GOLGA4, TENT2, TMEM165, HIF1A, LCORL, RPS21, PPP1R15B,
HNRNPU, RBPJ, BIRC3, FHIP1A, AFDN, ANXA5, SNX13, CLTC, TAF1D, ETNK1, UBE2D3, SPAG9, RPL9, RNF145, LRRFIP2, BTAF1, RPL13A, OGA, MARK3, CXCL1, EPS8, PUM2, PDIA3, SUCO, NAP1L1,
MON2, LUC7L3, RICTOR, FNIP1, RUNX1, PICALM, HNRNPA2B1, CCNL1, FLNA, BIRC6, FOXO3, CTBP2, SPTBN1, ZCCHC7, TENT4A, RPL23, FAM13A, APLP2, SRP54, SEC23A, WDR43, WTAP, GOLT1B, NBAS, RBM39,
SHB, NIPBL, DNAJC3, EYA1, SLC41A2, PIM3, UBA6, PSME4, RPL35A, RPL36, HDGF, FRYL, HYCC1, KMT2E, BHLHE40, STRN3, TFG, DYNC1H1, PPP6R3, DHX15, SPDYA, WAC, AP2B1, TNKS, KMT2C

Decreased expression (100):
FN1 FTL TMSB10 NRG1 CYP1B1 NDRG1 ZC3HAV1 VCL ASPH TMEM156 GAPDH HMGA2 MAP1B AKAP12 TXNIP ITGA2 GRB10 NTN4 AHNAK IFI6 SYT1 CDH11 ELL2 STC2 IFI16
PLIN2 TMEM131 LOC102724023 KCNQ5 STAT1 PLCB1 IER3 HSP90AB1 SQSTM1 RPL31 TPM4 LIMCH1 ENO2 CANX PALLD TGFA CALM1 LRMDA IFI27 FNDC3A SOX4 APBB2 MX2 ARHGAP5 IFIH1
RAI14 TTC28 OASL RPS12 H1-0 NPC1 LTBP1 TENM4 RABGEF1 YWHAZ SLC35F3 ATP2B1 FHIT ETV1 RIGI SFRP1 TSHZ2 DDX60 PITPNC1 EIF2AK2 CCSER1 TMSB4X BOD1L1 TSC22D1 FHL2
VIM ARL6IP1 NPAS2 TNS3 DUSP6 IFI44L PARP14 EGR1 MAP4K3 S100A10 AHNAK2 CST3 AREG CTSB AUTS2 IGFBP5 MAPKAPK2 NCOA7 OSMR TIMP1 FOXP1 PXMP2 IMMP2L SVIL BICD1

Set: Glycyrrhizic acid_SW 900
Glycyrrhizic acid perturbation in SW 900 cell line (Tahoe Therapeutics)
